Organism: Homo sapiens
Source: CM4AI KOLF21J CRISPRi Gene Perturbation Atlas, Harmonizome

Up-regulated genes (188):
ABCA6, ACSM4, ADGRA1, AGAP2, ANXA2R, APOO, ATP13A4, BATF, C3AR1, C5orf52, CACNA1S, CALHM3, CAPN14, CASKIN2, CASP4, CCDC166, CCDC54, CCL24, CCR9, CD79A, CEACAM20, CEACAM8, CHI3L2, CHRNA1, CIBAR2,
CLDN34, CLEC1A, COL15A1, COX7B2, CPA5, CTXN2, CXXC5, CYB561A3, CYB5D1, CYP3A4, DCAF8L2, DDX53, DNAJC7, DNASE2B, ERICH6B, ERVFRD-1, ERVW-1, EYA4, FAM149B1, FAM221B, FAXDC2, FBXO15, FEZF2, FGD2, FGF17,
FGF6, FGFR4, FKBP1C, FUT1, FUT6, GALR2, GFI1, GLOD5, GLYATL1B, GNL1, GP1BB, GPBAR1, GPR149, GSTA1, GSTA2, HINT1, HLX, HPGDS, HSD11B1, HSPA2, HTD2, IFNL4, IL1A, IL2RG, IL40,
JAML, JPT1, KCNA2, KCNJ5, KCNU1, KHDC1L, KLHL41, KRT80, LAX1, LCN1, LOC107986837, LRMDA, MAG, MAGED4B, MIP, MS4A15, MS4A5, MSMP, MUC22, MYMK, MYO1A, N4BP3, NAA11, NCR3, NEUROG3,
NHERF4, NOG, NPC1L1, NT5C1A, NUTM2A, NWD2, OR1L8, OR2A25, OR2J2, OR4M2, OR51B5, OR51G2, OR52P1, OR5B2, OR7D2, OTX1, PAGE2B, PARP15, PASD1, PCDHB1, PCDHGC4, PECAM1, PFDN6, PGLYRP4, PLGLB2,
PMCH, POU2AF2, PPEF2, PPIAL4G, PPID, PPY, PRB4, PRDM9, PRMT3, PROX2, QRFP, RAB40AL, RAB44, RAB7B, RCC2, RFNG, RHOA, RIPK1, ROM1, RPEL1, RPL22L1, RSPH4A, SCN2B, SIGLEC7, SIRPG,
SIX2, SLC10A5, SLC28A3, SLC30A1, SLC39A12, SLC7A4, SLC7A9, SMCO3, SNX29, SNX9, SPANXB1, SPATA25, SPATA9, SYTL5, TAB1, TAS2R46, TCAIM, TEX13D, TEX50, TFEC, TFF2, THAP11, THTPA, TIGIT, TKTL2,
TMEM179, TMEM221, TMPPE, TNFSF15, TRIM15, TSPAN19, TTC24, TTPAL, TYROBP, VWDE, WDR36, WNT2, ZMYM1

Silenced gene: KMT5C
